Organism: Mus musculus
Source: Enrichr library Gene Perturbations from GEO
Set type: genes differentially expressed after knockdown, knockout, mutation or overexpression of the named gene
Resource: http://www.ncbi.nlm.nih.gov/geo/

Up-regulated or higher (342):
Mup7 Hsp90b1 Slco1a4 Aprt Ftl1 Ftcd Slc17a3 Mcfd2 Pnpo Mug3-ps Pdcd6 Itih4 Slc40a1 Fam162a Agpat3 Akr1a1 Hexa Lyz2 Atp5pd Hspa5 Acot13 Mmadhc Itih1 Wfdc2 Ppib
Phyh Uba52 Apcs Tuba4a Atp5f1a Mtarc1 Hsd17b6 Tuba1b Uqcrb Cd302 Crot Serpina3k Ndufv3 Sdc2 Dnase2a F13b Cald1 Elovl5 Apon Sdhd Hgd Rpl34 Itih3 Fabp1 Sds
Pnpla7 Abcb11 Insig2 Id2 C4bp Ptma Angptl3 Ceacam1 Creld2 Pgk1 Mrpl12 C8a F10 Slc25a13 Cox6a1 Smoc1 Cbr1 Hopx Hbb-b1 Rab5if Elovl2 Cct6a Tmem176b Ppia Apoa1
Cyp39a1 Slc25a15 Hao1 Atp6v0c C1s1 Ndufc1 Pzp2 Creb3l3 Uqcrh Fbp1 Rpl39 Actb Pemt Ugt2b5 Tstd1 Rpl19 Ndufc2 Id3 Perp Fads2 Yif1a Cps1 Ptprf Eif5 Ech1
Gjb2 Asl 1200015M12Rik Grina GM20253 Atp5mc1 Dhrs1 Gc Amdhd1 Sult3a1 Proz Fmo5 Lgals9 Hacl1 Coxfa4 Cltc H2-Q10 Hacd2 Cpt1a Mrfap1 Ndufb7 Igf1 Eef1a1 Cyc1 Apob
Arg1 Aldh1b1 Plg Slc10a1 Apom Inhca Hebp1 Rida Lgals8 Xbp1 Vdac2 Ccl9 Osbpl1a St3gal5 Mug1 Arfgap2 Fh1 Chchd2l2 Csad S100a10 Ctsc Lamp2 Cyp17a1 Park7 Rdh9
Serpina3n Gstt2 Atp5mj Clu Ncoa4-ps Lamp1 Acsm1 Hectd1 Vtn Cyp4v3 Atp5f1b Tmem147 Apoc4 Acsl5 Tcn2 Apoa4 Scp2 Cox5a Tmem243 Dcn Gclc Atp5mk Serpinc1 Tm4sf4 Serpina10
Iyd Nme2 Fabp2 Prdx1 Rpl13a Golga7 Ndufs2 Lcn2 Cops6 Mia2 Iigp1 Apoa5 Tubb2a Ctsz E430024C06RIK Gstm3 Slc25a5 Grn Ei24 Mmd2 Sdc1 Suclg1 P4hb Rnf149 Vps28
Ahsg Iah1 Lhpp Bhmt2 Gns Hax1 Ccdc142 Slc25a47 Eno1 Ass1 Cox6b1 Eno1b Plin2 Cycs Lsr Uqcrc2 Lactb2 Uso1 BC094435 Grhpr Serinc1 Fads1 Hagh Sap18b Slc16a7
Atp6ap2 Pbld1 Rrbp1 Ldha GM19420 Apof Krt18 MARC2 Prelid1 Tmsb4x Ndufa2 Ndufa6 Sar1b Acadvl Cox7a2 Bdh1 Lyz1 Cyp2j5 Crp F2 Ndufa13 Ndufs5 Bsg Rmdn3 Lgals1
Ap2m1 Adh1 Abcg5 Serpind1 Pcbd1 Vnn3 Pgam1 Anxa5 Uqcrfs1 Uox Apoc2 Atp5pb Ambp Ppp1ca H3f3b Morf4l2 Kmo Pdia3 Manf Rapgef4 Hsp90ab1 Adh5 Neat1 Rps14 Sfxn1
RAB1 Mdh2 Cox5b Coa3 Meg3 Fgl1 Atp6v0d1 Tspan31 F12 Pglyrp2 Tpi1 Atp5mc3 Rpl3 Atf5 Gys2 Rpl41 Xist Lap3 3930401B19Rik Rbp4 Timm23 Got1 Cideb Gm13363 Agt
Mttp Serpina3m Aldh1a7 Ctsa Atp5f1c Nnmt Fau Raet1a Rps18-ps6 Gstp1 C4b Tma7 Oplah Rpl10a Acad11 Atox1 Sucla2 Higd2a Cyp2d9 Cyp2d26 Calr Calm2 Slc25a3 Ndufs3 Rpl36a
Proc Pctp Ugt2b1 Hc Etfdh Afm Polr2l Nit2 C8b Cyp2f2 Copb2 Hadhb Lrg1 Arl5a Rps27a Ppp1r3c Cp

Down-regulated or lower (258):
Aass Ubb-ps Aldh2 Ppara Cyp2c29 B2m Cmbl Gstt1 Ang Ugt3a1 Oaf Pipox Abcc3 Mmd Mup10 Cyp2c50 Pon1 Qdpr Inmt Hamp Hspa8 Errfi1 Wfdc21 Dbt Sucnr1
Papss2 Gsta2 Ttpa AW112010 Tlcd2 Reep6 Gstz1 Pdk1 Abat Hadh Hspa1b Ces1d Dcaf11 Tlcd4 Irgm2 Hpd Fdx1 Gm3150 Prodh2 Slc16a1 Tmem98 Rps23 Vcp Gpcpd1 Gcdh
Chpt1 Ca3 Pank1 Cfhr1 Iscu Gstm1 Bckdhb Hspb1 Sdc4 Hmgcs2 Pink1 Me1 Gulo Apoc1 Hrg Noct Fah Serpinb1a Igfbp2 Gnmt Aldh6a1 Fgb Sod1 Cyp2b13 Adh4
Cdo1 Fetub Cyp3a25 Idh2 Orm1 Ddt Kyat3 Gsta3 Slc22a26 Ttc36 Idh1 Igtp Aldh1a1 Etfa Slco1b2 Tat Igfbp1 G6pc1 Lipc Rpl14 Dcxr Slc47a1 Psma5 Slc38a2 Mt2
Mmut Hsd3b7 Glul Otc Pygl Hsd17b10 Pecr Tsc22d1 Pigr Mcrip2 Itm2b Tmt1a Aldh1l1 Serpina1a Dio1 Por Apoc3 Cyp3a13 Ero1a Serping1 Klf15 Ndufa1 Sardh Acot3 Tst
Thrsp Sdhb Aldh4a1 Cyb5a Prg4 Acox1 Bhlhe40 Khk Upp2 Sephs2 Cyp7b1 Selenbp1 Pcca Gsta4 Nfkbia Tm7sf2 Adhfe1 Prodh Apol9b Sult2a2 Apoe Prdx6 Acaa1b Msmo1 Scd1
Serpina1c Aadac Angptl4 Tle5 Cyp2a5 Mat1a Zfand6 Aadat Cyp4f15 Acat1 G0s2 Cpn2 Nr1i3 Comt Gsta1 Ppa1 Nat8f2 Hibadh Pah Ctsl Mif4gd Gstk1 Suox Sptssa Higd1c
Retsat Rgs16 Cth Hamp2 Azgp1 Ces3b Cyp3a41b Kng1 Tcl1b3 Acot1 Msrb1 Tdo2 Acaa2 Cyp2d22 Cyp4a10 Abcd3 Fth1 Dmgdh Akr1c6 Ivd Ces1f Aldh7a1 Dbi Ptms Slc27a5
Pim3 Tgtp1 Sord H2-L Ugt1a10 Ehhadh Mup3 Dnaja1 Slc38a3 Rgn Creg1 Cyp2c23 Lect2 Gpt Ndrg2 C9 Echs1 Mpc2 Etfb Cyp2e1 Stmp1 Nat8f1 Serpina6 Psma3 Slc22a1
Ces1c C2 Bkgd Alas1 Saa4 Glud1 Pxmp2 Ces2a F7 Cyp2c54 Oaz1 Cebpb Slc67a1 Agxt Acadsb Cyp27a1 Amy1 Herpud1 Ubc Cisd1 Cyp2c37 Ahcy Tsc22d3 Cyp2b10 Rbpms2
Ifi47 Hmgcs1 Gclm Ugt3a2 Gstt3 Sqstm1 Pex11a Cyp4a14

Set: Klf15 Deficiency mouse GSE7137 sample 675
Study: GSE7137
